# Lesional Suffering Acne Inversa GSE122592 1

Organism: Homo sapiens
Source: Enrichr library RNAseq Automatic GEO Signatures Human
Set type: genes differentially expressed between conditions of a GEO RNA-seq study

Up-regulated or higher (250):
ACAP1, ADAM12, ADAM19, ADAM8, ADAMTS12, ADAMTS2, ADAMTS7, AEBP1, AGAP2, AKNA, ALPK2, ANGPTL2, APOBR, APOL1, APOL2, ARHGAP25, ARHGAP4, ARHGAP45, ARHGAP9, ARHGDIB, ARHGEF1, ARHGEF2, ARL4C, ARPC1B, ARRB2,
ATP8B2, BASP1, BICC1, BIN2, BMP1, BTN2A2, BTN3A1, C1R, C1S, C3, CARD11, CARD8, CARINH, CARMIL2, CCDC88C, CCL19, CCL4, CCL4L2, CCR7, CD247, CD274, CD28, CD3E, CD4, CD5,
CD53, CD6, CD7, CD93, CDC25B, CDYL2, CFB, CH25H, CHN1, CHST11, CHSY3, COL4A1, COL4A4, COL5A1, COL5A2, COL6A1, COL6A3, CORO1A, COTL1, CSF2RB, CSF3R, CTB-133G6.1, CTHRC1, CXCL1, CXCR4,
CYBA, CYBB, CYBC1, CYP7B1, CYTH1, CYTIP, DENND3, DOCK2, DOCK8, EFHD2, EMILIN1, FAM20A, FAM30C, FCGR1CP, FCN1, FCRL5, FERMT3, FGD3, FGR, FKBP10, FLI1, FMNL1, FMOD, FYB1, GIMAP5,
GMIP, GPRIN3, GRAMD1A, GSDMD, HAPLN3, HCK, HCLS1, HK3, HLX, HRH2, ICAM1, ICOS, IFFO1, IFI6, IGDCC4, IGF2, IGFBP4, IGHV3-71, IGLV2-8, IGLV3-21, IKZF1, IL10RA, IL27RA, IL2RG, IL4I1,
IL4R, INPP4A, INSYN2B, ISG20, ITGA4, ITGAL, ITGAX, ITGB2, JAK3, JAML, KIF21B, KLHL6, LAMB1, LCP1, LCP2, LILRB1, LILRB2, LIMD2, LTB, LYN, LYZ, MAP4K1, MAP4K4, MEFV, MEI1,
MLKL, MMP3, MMP9, MSN, MVP, MXRA8, MYO1F, MYO1G, NABP1, NCF4, NFKB2, NFKBIE, NID1, NLGN2, NRP2, OAS2, OASL, OLFML2B, OSBPL7, P2RX5, P2RY8, PDPN, PGGHG, PIK3CD, PIK3R5,
PIM2, PLCB2, PLEK, PLEKHO1, PLXNC1, PLXND1, POU2AF1, PPP1R16B, PPP1R18, PRDM1, PSTPIP1, PTAFR, PTPN7, PTPRC, PXDN, RAB31, RAC2, RASA3, RASAL3, RASGRP2, RASSF2, RASSF4, RCN3, RCSD1, RFTN1,
RFX5, RIPOR3, ROR2, RP11-294C11.2, SASH3, SCARF1, SELL, SELPLG, SEMA6B, SEPTIN1, SEPTIN6, SERPINB1, SERPINB9, SERPINH1, SH3TC1, SIGLEC14, SIGLEC5, SIPA1, SLAMF1, SP110, SP140, STAT2, STING1, TBC1D10C, TCIRG1,
THEMIS2, THY1, TIFAB, TIMP1, TMC8, TMEM119, TNFRSF1B, TNFRSF4, TNFRSF6B, TNIP1, TP53INP1, TRAC, TRAF3IP3, TRANK1, TYMP, UBA7, UNC13D, VAV1, VOPP1, WAS, WIPF1, ZAP70, ZC3H12D, ZEB2, ZFHX4

Down-regulated or lower (250):
RBM20, GPD1L, ABCC11, SERHL2, DEGS1, CNTNAP3, ABHD11, ELAPOR1, TOM1L2, PGRMC2, DCST2, TPRN, PLEKHH1, ERBB4, ALCAM, PYGB, CAB39L, USP54, MATN2, MCCC2, STAC2, DSTN, RP11-680E19.2, RRP7A, CLDN3,
LARGE2, DIPK2A, NFIB, YBX2, ATP13A5, AK4, DMD, GCLC, H1-0, PLEKHG6, CYP4A11, CCL28, NQO1, RTN4RL1, SHANK2, DKK3, ZNF138, ENPP3, KCNK1, HPGD, TMEM139, ATP7A, FASN, FST, TBC1D8,
KRT8, TBX3, PRLR, LMX1B, B3GAT1, PPP2R3A, RNF141, FADS2, CPNE3, ABCA3, HES1, ME1, UGT2B28, NUDT8, SH3BP4, SLC1A2, CGNL1, WNK2, FMO5, ATP9A, MTMR12, MID2, LDAF1, BPHL, ARFGEF3,
GREB1L, ADH1C, SLC29A2, MARCHF3, CPHL1P, SYBU, AFMID, FA2H, SORT1, NPY1R, PRR15L, LIPH, BTC, SLC46A2, SEMA3E, BMP4, RGMB, GSN, ELOVL1, PCCA, ABCA5, PRODH, IDI1, ZNF704, AACS,
SUSD2, MACROD1, PPP1R9A, RP11-797H7.1, GLYATL1B, CA6, ATL2, DAG1, ZNF229, PNPLA3, SLCO1B7, GABRB3, POGLUT2P1, CYP26B1, FRG2B, INHBB, FDFT1, LRP1B, ATL1, TMPRSS2, ECHDC2, LONP2, TOB1, HSD3BP1, CSNK2A2,
OR13Z1P, C9orf152, SLC12A2, CCSAP, CD9, ALDH3A2, SYDE2, FAM3B, NAB1, CREB3L4, RNASE4, DHCR7, PRR15, PNPLA7, DNAJA4, DOCK11P1, HPD, MTURN, PDZD2, CYP51A1, RHOT1, TFF3, ZNRF3, CERS4, KCNK2,
GLUD1, SHTN1, LIFR, PCDH20, OAT, ID4, LANCL1, RAB3B, GPRC5C, PTPRK, PPEF1, BLMH, MLPH, ADCY2, MCUR1, MROH6, TYRO3, ABHD6, EDA, SCP2, SDC4, GABRP, ITPRID1, MMAB, CABLES1,
C5orf46, RAB3IP, PTPN21, PGAP3, SHROOM3, GSE1, RMND5A, ATP6V1B1, PIP, CLIP4, TNNC1, DEGS2, RP11-360O19.1, CCDC6, MUC7, HACD3, SYNM, ACACA, ICA1, IL31RA, HLF, IRS4, MEGF9, ADAMTS17, TSKU,
ANO1, KRT18, MCCC1, ESRRG, NUP62CL, DHRS2, CFAP70, CERS6, ARHGEF38, EPB41L4B, NEDD4L, NAV2, FNBP1L, APOD, LONRF2, NDNF, ACSM3, PGPEP1L, KLHL13, PPP1R1B, SREBF1, RAB11FIP1, LRATD2, RRP7BP, CHDH,
CCND1, TIMP3, CMTM4, GALNT3, DEPTOR, PFKFB2, CDC42EP4, TEX2, FAM234B, NPNT, EDAR, CTNND2, EPB41L5, ARHGEF5, KIF13B, GSTM2, IGFL2, FAM162A, MAOA, TJP3, ACADL, GTF3C4, MARK2P15, DBI, EFNA5

Study: GSE122592
